Organism: Homo sapiens
Source: Harmonizome dataset CMAP Signatures of Differentially Expressed Genes for Small Molecules
Set type: small molecule perturbation
Association: gene-small molecule associations by differential expression of gene following small molecule perturbation
Measurement: gene expression by microarray

Increased expression (97):
- ACTA2 (actin alpha 2, smooth muscle)
- ADAM12 (ADAM metallopeptidase domain 12)
- ADAM5 (ADAM metallopeptidase domain 5 (pseudogene))
- ARAP1 (ArfGAP with RhoGAP domain, ankyrin repeat and PH domain 1)
- ATP2A3 (ATPase sarcoplasmic/endoplasmic reticulum Ca2+ transporting 3)
- AUTS2 (activator of transcription and developmental regulator AUTS2)
- BDKRB2 (bradykinin receptor B2)
- BLNK (B cell linker)
- C4BPA (complement component 4 binding protein alpha)
- CACNB1 (calcium voltage-gated channel auxiliary subunit beta 1)
- CADM3 (cell adhesion molecule 3)
- CD48 (CD48 molecule)
- CFAP70 (cilia and flagella associated protein 70)
- CGA (glycoprotein hormones, alpha polypeptide)
- CLIC2 (CLIC family member 2)
- CLTA (clathrin light chain A)
- CSGALNACT1 (chondroitin sulfate N-acetylgalactosaminyltransferase 1)
- CYP1B1 (cytochrome P450 family 1 subfamily B member 1)
- DOP1B (DOP1 leucine zipper like protein B)
- DRD2 (dopamine receptor D2)
- DYNC1I1 (dynein cytoplasmic 1 intermediate chain 1)
- EFS (embryonal Fyn-associated substrate)
- ELF5 (E74 like ETS transcription factor 5)
- FKRP (fukutin related protein)
- GATA1 (GATA binding protein 1)
- GBP1 (guanylate binding protein 1)
- GRK5 (G protein-coupled receptor kinase 5)
- GTPBP1 (GTP binding protein 1)
- HBE1 (hemoglobin subunit epsilon 1)
- HDAC7 (histone deacetylase 7)
- HDLBP (high density lipoprotein binding protein)
- HEG1 (heart development protein with EGF like domains 1)
- HLA-DQB1 (major histocompatibility complex, class II, DQ beta 1)
- ICOSLG (inducible T cell costimulator ligand)
- IL11 (interleukin 11)
- IL12B (interleukin 12B)
- INSL4 (insulin like 4)
- KCNJ15 (potassium inwardly rectifying channel subfamily J member 15)
- KLF13 (KLF transcription factor 13)
- KLHL1 (kelch like family member 1)
- KLHL29 (kelch like family member 29)
- LILRB2 (leukocyte immunoglobulin like receptor B2)
- LTBP2 (latent transforming growth factor beta binding protein 2)
- MAOA (monoamine oxidase A)
- MAP3K1 (mitogen-activated protein kinase kinase kinase 1)
- MIER2 (MIER family member 2)
- MVB12B (multivesicular body subunit 12B)
- MYF5 (myogenic factor 5)
- N4BP2L2-IT2 (N4BPL2 intronic transcript 2)
- NCAPH2 (non-SMC condensin II complex subunit H2)
- NDUFAF5 (NADH:ubiquinone oxidoreductase complex assembly factor 5)
- NDUFB7 (NADH:ubiquinone oxidoreductase subunit B7)
- NF2 (NF2, moesin-ezrin-radixin like (MERLIN) tumor suppressor)
- NFKB2 (nuclear factor kappa B subunit 2)
- OGA (O-GlcNAcase)
- ONECUT2 (one cut homeobox 2)
- OTUB2 (OTU deubiquitinase, ubiquitin aldehyde binding 2)
- PDIA2 (protein disulfide isomerase family A member 2)
- PIK3IP1 (phosphoinositide-3-kinase interacting protein 1)
- PKD1L1-AS1 (PKD1L1 antisense RNA 1)
- PLEKHF1 (pleckstrin homology and FYVE domain containing 1)
- POLM (DNA polymerase mu)
- PPFIBP2 (PPFIB scaffold protein 2)
- PRDX2 (peroxiredoxin 2)
- PTCRA (pre T cell antigen receptor alpha)
- PVR (PVR cell adhesion molecule)
- RND1 (Rho family GTPase 1)
- RPLP2 (ribosomal protein lateral stalk subunit P2)
- RPS6KA2 (ribosomal protein S6 kinase A2)
- RTN2 (reticulon 2)
- SAMD9 (sterile alpha motif domain containing 9)
- SARM1 (sterile alpha and TIR motif containing 1)
- SERHL2 (serine hydrolase like 2)
- SERPINB13 (serpin family B member 13)
- SHFL (shiftless antiviral inhibitor of ribosomal frameshifting)
- SLC4A3 (solute carrier family 4 member 3)
- SLIT1 (slit guidance ligand 1)
- SMAD1 (SMAD family member 1)
- SOX12 (SRY-box transcription factor 12)
- SOX30 (SRY-box transcription factor 30)
- SP4 (Sp4 transcription factor)
- SPAG8 (sperm associated antigen 8)
- SPEG (striated muscle enriched protein kinase)
- SPRY4 (sprouty RTK signaling antagonist 4)
- SRPRA (SRP receptor subunit alpha)
- STUM (stum, mechanosensory transduction mediator homolog)
- SUGP1 (SURP and G-patch domain containing 1)
- SULT4A1 (sulfotransferase family 4A member 1)
- SYDE1 (synapse defective Rho GTPase activating protein 1)
- TBC1D2 (TBC1 domain family member 2)
- TBCD (tubulin folding cofactor D)
- TRAF3IP3 (TRAF3 interacting protein 3)
- TRD (T cell receptor delta locus)
- UPK2 (uroplakin 2)
- USP12 (ubiquitin specific peptidase 12)
- VEZT (vezatin, adherens junctions transmembrane protein)
- XPNPEP1 (X-prolyl aminopeptidase 1)

Decreased expression (98):
- ABL2 (ABL proto-oncogene 2, non-receptor tyrosine kinase)
- TTC23 (tetratricopeptide repeat domain 23)
- TLR2 (toll like receptor 2)
- PITPNM1 (phosphatidylinositol transfer protein membrane associated 1)
- CIC (capicua transcriptional repressor)
- R3HCC1L (R3H domain and coiled-coil containing 1 like)
- CEL (carboxyl ester lipase)
- HPN (hepsin)
- MYOZ1 (myozenin 1)
- ABCB7 (ATP binding cassette subfamily B member 7)
- TBX19 (T-box transcription factor 19)
- GNG4 (G protein subunit gamma 4)
- NOL12 (nucleolar protein 12)
- SLC35C1 (solute carrier family 35 member C1)
- LAMP3 (lysosome associated membrane protein 3)
- CCNL2 (cyclin L2)
- ZNF286A (zinc finger protein 286A)
- MAP4K2 (mitogen-activated protein kinase kinase kinase kinase 2)
- NOD1 (nucleotide binding oligomerization domain containing 1)
- TBC1D17 (TBC1 domain family member 17)
- CWF19L1 (CWF19 like cell cycle control factor 1)
- CDK3 (cyclin dependent kinase 3)
- ETAA1 (ETAA1 activator of ATR kinase)
- FAM110B (family with sequence similarity 110 member B)
- H3C6 (H3 clustered histone 6)
- VEGFC (vascular endothelial growth factor C)
- THBS3 (thrombospondin 3)
- FLJ11710
- PAIP2B (poly(A) binding protein interacting protein 2B)
- CRY2 (cryptochrome circadian regulator 2)
- IFT54 (intraflagellar transport 54)
- ZNF16 (zinc finger protein 16)
- ZBTB22 (zinc finger and BTB domain containing 22)
- IPO8 (importin 8)
- FBXW7 (F-box and WD repeat domain containing 7)
- TFF2 (trefoil factor 2)
- SPACA9 (sperm acrosome associated 9)
- PGP (phosphoglycolate phosphatase)
- RRAGB (Ras related GTP binding B)
- STARD3 (StAR related lipid transfer domain containing 3)
- TRIM21 (tripartite motif containing 21)
- HDAC5 (histone deacetylase 5)
- FAM204A (family with sequence similarity 204 member A)
- DSCAM (DS cell adhesion molecule)
- TMC7 (transmembrane channel like 7)
- RNF208 (ring finger protein 208)
- CRELD1 (CRELD disulfide isomerase 1)
- APOD (apolipoprotein D)
- ZNF574 (zinc finger protein 574)
- PRELID3A (PRELI domain containing 3A)
- IFI35 (interferon induced protein 35)
- GSTM5 (glutathione S-transferase mu 5)
- PCDHGB5 (protocadherin gamma subfamily B, 5)
- PICK1 (protein interacting with PRKCA 1)
- SLIT2 (slit guidance ligand 2)
- AP1S1 (adaptor related protein complex 1 subunit sigma 1)
- CCDC9 (coiled-coil domain containing 9)
- C1orf105 (chromosome 1 open reading frame 105)
- TIMM50 (translocase of inner mitochondrial membrane 50)
- BMP4 (bone morphogenetic protein 4)
- PLD2 (phospholipase D2)
- ZNF350 (zinc finger protein 350)
- CAMK1 (calcium/calmodulin dependent protein kinase I)
- EHMT1 (euchromatic histone lysine methyltransferase 1)
- KIAA0894
- LINC00597 (long independently transcribed non-coding RNA 597)
- JHY (junctional cadherin complex regulator)
- DTX2 (deltex E3 ubiquitin ligase 2)
- SLC16A10 (solute carrier family 16 member 10)
- EXD3 (exonuclease 3'-5' domain containing 3)
- MVP (major vault protein)
- RAB30 (RAB30, member RAS oncogene family)
- DFFB (DNA fragmentation factor subunit beta)
- LY6G6C (lymphocyte antigen 6 family member G6C)
- SAYSD1 (SAYSVFN motif domain containing 1)
- CHML (CHM like Rab escort protein)
- FBXL7 (F-box and leucine rich repeat protein 7)
- DCAF10 (DDB1 and CUL4 associated factor 10)
- RELB (RELB proto-oncogene, NF-kB subunit)
- GPR143 (G protein-coupled receptor 143)
- VPS39 (VPS39 subunit of HOPS complex)
- HTR1E (5-hydroxytryptamine receptor 1E)
- RPL23AP32 (ribosomal protein L23a pseudogene 32)
- SERPINF1 (serpin family F member 1)
- MICAL1 (microtubule associated monooxygenase, calponin and LIM domain containing 1)
- MRPL41 (mitochondrial ribosomal protein L41)
- CST6 (cystatin E/M)
- MT1H (metallothionein 1H)
- LIME1 (Lck interacting transmembrane adaptor 1)
- FFAR2 (free fatty acid receptor 2)
- ZBTB48 (zinc finger and BTB domain containing 48)
- PROS1 (protein S)
- STRA6 (signaling receptor and transporter of retinol STRA6)
- ARHGEF26 (Rho guanine nucleotide exchange factor 26)
- RCAN3 (regulator of calcineurin 3)
- BBC3 (BCL2 binding component 3)
- RPAIN (RPA interacting protein)
- GMEB1 (glucocorticoid modulatory element binding protein 1)

Set: dihydroergotamine-2244
